HNF4A MUT MOUSE GSE3116 CREEDSID GENE 850 UP
Mus musculus (genes given as human orthologs), ChEA3 benchmark signatures

Content: genes that go up after a single transcription factor is knocked out, knocked down or overexpressed (GEO study)

Genes (229):
COL4A1, SPDEF, PDIA6, PPP2R5D, RPS12, NEDD4, DENND1B, SMR3A, GSDMC, MAGED1, MT1A, KIF3C, RASSF7, RPL31, EIF3D, PPP1CA, PHPT1, LY6D, IGFBP2, HMGB1, CLTC, LGALS1, CAPZB, RPL8, BNIP3,
DLK1, ALDOA, NDRG1, AGRN, MYLK, RPL23A, HGFAC, RPL6, RPL11, UBN1, RPS26, HSPD1, CRISP2, MEG3, SSRP1, FAU, RACK1, KMT5C, DDB1, SREBF2, CSRP1, SDSL, ARPC2, H3-3B, GAPDH,
SELENOW, DDX17, S100A14, RASAL1, PCDHGA10, CLIC1, RPL18, GNE, RPS15, IFITM2, PKM, ALDH1A2, RPLP2, FASN, MYH11, EEF1A1, NEAT1, STIP1, BEX3, CSDE1, RPS5, SQLE, UROC1, ITLN1, H19,
SEPTIN3, ACTN4, TMSB10, CD9, RPL19, NDRG2, RPL10, CACNA1B, COL9A2, TMEM14C, VCP, NDUFA13, HMGA2, CDR2L, KRT19, HSPA5, RPL35, KRT7, RPL5, GDF1, H1-0, MTM1, PTPRF, TCP1, ARPC1B,
SNRPB, ELF3, HSP90B1, CCND2, PGK1, PROM1, OC90, ACAT2, PTBP1, MYL6, HMGCS1, MCAM, CNN1, YWHAE, EEF1G, CFL1, MAL2, RPL36AL, RPL36, TUBA1C, S100A11, RPLP0, ANAPC13, RPL9, CNN2,
CHST12, TET1, MUTYH, FCGBP, LTBP4, MCRIP1, MACROH2A2, RPS25, SRSF5, ANXA2, MORF4L2, FGF16, ANXA8, TTC36, ACTG2, SERPINH1, S100A16, YBX1, KRTAP5-1, FADS1, RPLP1, RPS14, RPS23, TPM1, MYADM,
PSME1, RPL37A, CCN2, RPS24, RPL26, SNRPD2, KCNK13, TSLIG3C, RPS7, MYH9, SEPTIN9, EXD2, FLNA, EEF2, UBE2N, UBA1, MIF, PSMD2, HSP90AB1, MORF4L1, CCT7, ZC3H3, ANXA13, ATOH8, RPL34,
RPL4, ERCC2, RNF186, PIGQ, SNRPG, RPS3, CDK1, MKI67, TAGLN2, LSP1, DYNC1H1, RPL21, DNAJC8, RPL36A, IFITM3, RPL23, RPS15A, NUPR1, CKB, RPL41, RPL7, EIF4A1, ACTC1, KXD1, TAGLN,
CLDN4, PPP2R1A, NACA, RAB25, FBN2, NT5DC3, ERO1A, TPI1, RLN1, NCKAP1, PCNA, NOP10, RPL3, KRT18, DSTN, MYL9, RPSA, POMP, PFKL, RPL28, RPS9, CARNS1, FDPS, PKMYT1, ZDHHC8,
PSAP, COL1A1, NPM1, TKT
